LJP007 A375 24H-XMD-885-10
Homo sapiens, Enrichr library LINCS L1000 Chem Pert

Set type: genes differentially expressed after treatment with a drug or compound
Resource: https://clue.io/

Up-regulated or higher (137):
CES1, CALM1, C14orf132, CCNG2, PPP3CA, MID1IP1, NR4A3, BZW2, NEBL, LTBP1, FADS1, ALDOC, SERPINB9, SMPX, ETS2, ASS1, CD55, INSIG1, ERG28, SQSTM1, MEF2C, TUBA1A, ARMCX1, BNIP3, TM7SF2,
NQO1, SCGB1A1, SQLE, GREB1, BBLN, PID1, DCN, RBP1, STXBP1, SCD, MSMB, UCP2, RRAD, ETV5, GEM, HSPB3, FILIP1L, MAPRE2, DHCR7, YPEL5, AGT, TXNRD1, NEU1, HMOX1, CEBPD,
CD9, ITGA4, NAV3, FTH1, IDH1, CYFIP2, LAMP2, SLC16A6, SLC25A4, GPNMB, TRIM2, WIPI1, ATF3, TIPARP, WLS, ELOVL5, TFF3, ATP2A3, CEMIP2, CYB5R1, MID1, ETV1, G6PD, PTPRD, PRKAR2B,
IDI1, ASMTL, CPA3, PHYH, TACSTD2, GLRX, H2BC12L, FADS2, CDH11, DUSP4, H2AC6, SELENOP, NCALD, NEB, GPX2, LAMP5, HMGCS1, PBXIP1, FDFT1, LXN, ORAI3, DDAH1, MSMO1, CDKN1C, BNIP3L,
CCDC85B, H4C8, CYBA, ANO10, VLDLR, EZR, GREM1, GALC, CPNE3, COX7A1, RPS4Y1, MVP, SPTSSA, DLK1, CAPN3, EEF1A2, HSPA2, H2BC12, H2BC5, HMGCR, CLGN, SLC19A2, LCN2, TBC1D9, SRPX,
H1-2, GSTM3, JUND, PTHLH, PEG10, AK1, NUPR1, PTN, MAGED1, DDX3Y, STAR, KDM5D

Down-regulated or lower (73):
- PARP2 (poly(ADP-ribose) polymerase 2)
- CDC42EP3 (CDC42 effector protein 3)
- NUP62 (nucleoporin 62)
- CCND1 (cyclin D1)
- SLC35F2 (solute carrier family 35 member F2)
- GBP1 (guanylate binding protein 1)
- SPARC (secreted protein acidic and cysteine rich)
- HSPB1 (heat shock protein family B (small) member 1)
- MPPED2 (metallophosphoesterase domain containing 2)
- TYMS (thymidylate synthetase)
- TENT4A (terminal nucleotidyltransferase 4A)
- HMGCS2 (3-hydroxy-3-methylglutaryl-CoA synthase 2)
- USP1 (ubiquitin specific peptidase 1)
- MICALL1 (MICAL like 1)
- SORBS3 (sorbin and SH3 domain containing 3)
- IGFBP7 (insulin like growth factor binding protein 7)
- RCN1 (reticulocalbin 1)
- CDC42 (cell division cycle 42)
- HOXB6 (homeobox B6)
- TPM1 (tropomyosin 1)
- BTG3 (BTG anti-proliferation factor 3)
- TRIP13 (thyroid hormone receptor interactor 13)
- HSD17B11 (hydroxysteroid 17-beta dehydrogenase 11)
- JADE2 (jade family PHD finger 2)
- PYCR1 (pyrroline-5-carboxylate reductase 1)
- POLE2 (DNA polymerase epsilon 2, accessory subunit)
- FAM216A (family with sequence similarity 216 member A)
- PCK1 (phosphoenolpyruvate carboxykinase 1)
- BST2 (bone marrow stromal cell antigen 2)
- COL4A2 (collagen type IV alpha 2 chain)
- DDB2 (damage specific DNA binding protein 2)
- SLC39A14 (solute carrier family 39 member 14)
- TM4SF1 (transmembrane 4 L six family member 1)
- PODXL (podocalyxin like)
- FBL (fibrillarin rRNA 2'-O-methyltransferase)
- LOXL2 (lysyl oxidase like 2)
- ABCB1 (ATP binding cassette subfamily B member 1)
- ACAA2 (acetyl-CoA acyltransferase 2)
- XIST (X inactive specific transcript)
- PGAM1 (phosphoglycerate mutase 1)
- PSMB8 (proteasome 20S subunit beta 8)
- ESR1 (estrogen receptor 1)
- PDZK1 (PDZ domain containing 1)
- SERPINH1 (serpin family H member 1)
- CXCL6 (C-X-C motif chemokine ligand 6)
- KPNB1 (karyopherin subunit beta 1)
- HOXB7 (homeobox B7)
- FXYD5 (FXYD domain containing ion transport regulator 5)
- GRIA2 (glutamate ionotropic receptor AMPA type subunit 2)
- TNS3 (tensin 3)
- TSPAN4 (tetraspanin 4)
- HDGFL3 (HDGF like 3)
- NOP16 (NOP16 nucleolar protein)
- HLA-DPA1 (major histocompatibility complex, class II, DP alpha 1)
- BCL2L1 (BCL2 like 1)
- MOK (MOK protein kinase)
- MRPS2 (mitochondrial ribosomal protein S2)
- GRWD1 (glutamate rich WD repeat containing 1)
- RBMS1 (RNA binding motif single stranded interacting protein 1)
- IFRD2 (interferon related developmental regulator 2)
- DKC1 (dyskerin pseudouridine synthase 1)
- CXCL5 (C-X-C motif chemokine ligand 5)
- SERPINA1 (serpin family A member 1)
- COL4A1 (collagen type IV alpha 1 chain)
- CDA (cytidine deaminase)
- ZNF512B (zinc finger protein 512B)
- FSTL1 (follistatin like 1)
- HOXB2 (homeobox B2)
- MAL (mal, T cell differentiation protein (MAL blood group))
- KRT17 (keratin 17)
- DPH2 (diphthamide biosynthesis 2)
- CEACAM1 (CEA cell adhesion molecule 1)
- PNN (pinin, desmosome associated protein)
